Organism: Homo sapiens
Source: Enrichr library LINCS L1000 Chem Pert
Set type: genes differentially expressed after treatment with a drug or compound
Resource: https://clue.io/

Up-regulated or higher (99):
ABCA5 ADAMTS7 AGO2 AKR1B1 AKR1C3 AMDHD2 ANKRD10 AP2S1 APOOL AQP1 ARHGAP33 ARHGAP35 ARID5B ART1 ASRGL1 ATP11A ATP2B3 ATP5F1D ATP5MJ ATXN10 AURKA BATF BCLAF1 BIN2 BTF3P11
C5 CACNA1I CACNG5 CALU CARMIL1 CCKAR CCR9 CD44 CDH9 CDHR1 CDKN1C CENPS CEP76 CHD8 CLDN7 CMAS CTBP2 CYP4A11 DBH DDB1 DDX31 DEFB1 DGCR11 DHRS7 DICER1
DMWD DNMT1 EIF1AX EIF4E EMC7 EN1 EPB41L3 ERG FMO2 FOXC2 FZD3 G6PC2 GOLGA2 GPR107 GPR22 GRWD1 GTF2H2B HEMK1 HNF4A HNF4G HOMER2 HSP90B1 INSL4 JPT2 KIF22
LAP3 NABP1 NOTCH1 NOX4 NR3C1 NUDT7 ODR4 P4HA2 PHKB PRAF2 PTK2B RAD50 REEP5 SYK SYTL2 TAFAZZIN TGFB2 TNFRSF25 UBE2C UBQLN2 UTP14A XBP1 ZNF10 ZNF586

Down-regulated or lower (38):
- ACSBG1 (acyl-CoA synthetase bubblegum family member 1)
- ADCK2 (aarF domain containing kinase 2)
- ASF1A (anti-silencing function 1A histone chaperone)
- ATP2A3 (ATPase sarcoplasmic/endoplasmic reticulum Ca2+ transporting 3)
- ATRAID (all-trans retinoic acid induced differentiation factor)
- BABAM2 (BRISC and BRCA1 A complex member 2)
- BAD (BCL2 associated agonist of cell death)
- C6orf62 (chromosome 6 open reading frame 62)
- CDC16 (cell division cycle 16)
- CEP135 (centrosomal protein 135)
- CLN3 (CLN3 lysosomal/endosomal transmembrane protein, battenin)
- CPNE6 (copine 6)
- CRB1 (crumbs cell polarity complex component 1)
- CTNNA1 (catenin alpha 1)
- CYP1A1 (cytochrome P450 family 1 subfamily A member 1)
- DHRS2 (dehydrogenase/reductase 2)
- ELAVL1 (ELAV like RNA binding protein 1)
- EVA1B (eva-1 homolog B)
- FH (fumarate hydratase)
- FPGS (folylpolyglutamate synthase)
- H2BC8 (H2B clustered histone 8)
- IGF2R (insulin like growth factor 2 receptor)
- KPNA6 (karyopherin subunit alpha 6)
- LINC00574 (long independently transcribed non-coding RNA 574)
- LINC01565 (long independently transcribed non-coding RNA 1565)
- MAP2K7 (mitogen-activated protein kinase kinase 7)
- MIR9-1HG (MIR9-1 host gene)
- NAV2 (neuron navigator 2)
- NCAPD2 (non-SMC condensin I complex subunit D2)
- NTRK2 (neurotrophic receptor tyrosine kinase 2)
- OR7C1 (olfactory receptor family 7 subfamily C member 1)
- PFKL (phosphofructokinase, liver type)
- POP4 (POP4 ribonuclease P/MRP subunit)
- PRDM16 (PR/SET domain 16)
- RETREG2 (reticulophagy regulator family member 2)
- RRN3 (RNA polymerase I transcription factor RRN3)
- VPS39 (VPS39 subunit of HOPS complex)
- ZSCAN12 (zinc finger and SCAN domain containing 12)

Gene list: CPC015 A375 6H-suloctidil-10.0
